Organism: Homo sapiens
Source: Harmonizome dataset CMAP Signatures of Differentially Expressed Genes for Small Molecules
Set type: small molecule perturbation
Association: gene-small molecule associations by differential expression of gene following small molecule perturbation
Measurement: gene expression by microarray

Increased expression (100):
- ABCC4 (ATP binding cassette subfamily C member 4 (PEL blood group))
- ABHD6 (abhydrolase domain containing 6, acylglycerol lipase)
- ADD3 (adducin 3)
- ARMCX1 (armadillo repeat containing X-linked 1)
- BBX (BBX high mobility group box domain containing)
- BCORL1 (BCL6 corepressor like 1)
- BEX4 (brain expressed X-linked 4)
- BMP7 (bone morphogenetic protein 7)
- BTG3 (BTG anti-proliferation factor 3)
- BTN2A2 (butyrophilin subfamily 2 member A2)
- CAVIN1 (caveolae associated protein 1)
- CCDC88A (coiled-coil and HOOK domain protein 88A)
- CORO1A (coronin 1A)
- CSPG5 (chondroitin sulfate proteoglycan 5)
- CSRP2 (cysteine and glycine rich protein 2)
- CYFIP2 (cytoplasmic FMR1 interacting protein 2)
- CYP1A1 (cytochrome P450 family 1 subfamily A member 1)
- CYP27B1 (cytochrome P450 family 27 subfamily B member 1)
- DLX2 (distal-less homeobox 2)
- DNAJC12 (DnaJ heat shock protein family (Hsp40) member C12)
- EFNB3 (ephrin B3)
- ELK3 (ETS transcription factor ELK3)
- ELOVL4 (ELOVL fatty acid elongase 4)
- F2RL1 (F2R like trypsin receptor 1)
- FADS3 (fatty acid desaturase 3)
- FAM114A1 (family with sequence similarity 114 member A1)
- FBXO11 (F-box protein 11)
- FHL1 (four and a half LIM domains 1)
- FYN (FYN proto-oncogene, Src family tyrosine kinase)
- FZD1 (frizzled class receptor 1)
- GLRX (glutaredoxin)
- GRB10 (growth factor receptor bound protein 10)
- HLA-F (major histocompatibility complex, class I, F)
- IL1RAP (interleukin 1 receptor accessory protein)
- KCNG1 (potassium voltage-gated channel modifier subfamily G member 1)
- KCNS3 (potassium voltage-gated channel modifier subfamily S member 3)
- KDSR (3-ketodihydrosphingosine reductase)
- KIAA0513 (KIAA0513)
- KIAA0586 (KIAA0586)
- KIF5C (kinesin family member 5C)
- KLHL23 (kelch like family member 23)
- KLHL24 (kelch like family member 24)
- LARS2 (leucyl-tRNA synthetase 2, mitochondrial)
- LTBP1 (latent transforming growth factor beta binding protein 1)
- LYPD3 (LY6/PLAUR domain containing 3)
- MAGEH1 (MAGE family member H1)
- MAPT (microtubule associated protein tau)
- MATCAP2 (microtubule associated tyrosine carboxypeptidase 2)
- MLLT11 (MLLT11 transcription factor 7 cofactor)
- MNS1 (meiosis specific nuclear structural 1)
- MORC4 (MORC family CW-type zinc finger 4)
- MPP2 (MAGUK p55 scaffold protein 2)
- MTSS1 (MTSS I-BAR domain containing 1)
- MXI1 (MAX interactor 1, dimerization protein)
- NDRG4 (NDRG family member 4)
- NKX3-2 (NK3 homeobox 2)
- OGG1 (8-oxoguanine DNA glycosylase)
- OPTN (optineurin)
- PEX1 (peroxisomal biogenesis factor 1)
- PGM1 (phosphoglucomutase 1)
- PHF21A (PHD finger protein 21A)
- PIK3CD (phosphatidylinositol-4,5-bisphosphate 3-kinase catalytic subunit delta)
- PLA2G10 (phospholipase A2 group X)
- PPM1E (protein phosphatase, Mg2+/Mn2+ dependent 1E)
- PRKCH (protein kinase C eta)
- PRPH (peripherin)
- PTCH1 (patched 1)
- RAB29 (RAB29, member RAS oncogene family)
- RDH11 (retinol dehydrogenase 11)
- RTN2 (reticulon 2)
- SALL2 (spalt like transcription factor 2)
- SFXN3 (sideroflexin 3)
- SH2B2 (SH2B adaptor protein 2)
- SLC17A5 (solute carrier family 17 member 5)
- SLC27A6 (solute carrier family 27 member 6)
- SLC2A8 (solute carrier family 2 member 8)
- SLC31A1 (solute carrier family 31 member 1)
- SMAD6 (SMAD family member 6)
- SMCO4 (single-pass membrane protein with coiled-coil domains 4)
- SNN (stannin)
- SSBP3 (single stranded DNA binding protein 3)
- ST3GAL5 (ST3 beta-galactoside alpha-2,3-sialyltransferase 5)
- STX2 (syntaxin 2)
- STXBP1 (syntaxin binding protein 1)
- SYBU (syntabulin)
- TMT1A (thiol methyltransferase 1A)
- TRIM2 (tripartite motif containing 2)
- TSLIG2 (tRNA splicing ligase complex subunit 2)
- TSPAN5 (tetraspanin 5)
- TTC33 (tetratricopeptide repeat domain 33)
- TTLL5 (tubulin tyrosine ligase like 5)
- TUBA4A (tubulin alpha 4a)
- UBE2L6 (ubiquitin conjugating enzyme E2 L6)
- ULBP2 (UL16 binding protein 2)
- UST (uronyl 2-sulfotransferase)
- WASF1 (WASP family member 1)
- WIPI1 (WD repeat domain, phosphoinositide interacting 1)
- YPEL5 (yippee like 5)
- ZCCHC24 (zinc finger CCHC-type containing 24)
- ZNF204P (zinc finger protein 204, pseudogene)

Decreased expression (100):
- WARS2 (tryptophanyl tRNA synthetase 2, mitochondrial)
- TSPAN15 (tetraspanin 15)
- RABGGTA (Rab geranylgeranyltransferase subunit alpha)
- LANCL2 (LanC like glutathione S-transferase 2)
- HIRIP3 (HIRA interacting protein 3)
- IMPA1 (inositol monophosphatase 1)
- GTF2I (general transcription factor IIi)
- NCSTN (nicastrin)
- TDP2 (tyrosyl-DNA phosphodiesterase 2)
- C5 (complement C5)
- KAT2A (lysine acetyltransferase 2A)
- ST6GALNAC2 (ST6 N-acetylgalactosaminide alpha-2,6-sialyltransferase 2)
- NHEJ1 (non-homologous end joining factor 1)
- CDT1 (chromatin licensing and DNA replication factor 1)
- FOXA1 (forkhead box A1)
- GTPBP8 (GTP binding protein 8)
- KBTBD4 (kelch repeat and BTB domain containing 4)
- MEPCE (methylphosphate capping enzyme)
- ARFGAP2 (ARF GTPase activating protein 2)
- ZNF787 (zinc finger protein 787)
- RND3 (Rho family GTPase 3)
- METTL18 (methyltransferase 18, RPL3 N3(tau)-histidine)
- DYNC1LI1 (dynein cytoplasmic 1 light intermediate chain 1)
- AAAS (aladin WD repeat nucleoporin)
- NR1D2 (nuclear receptor subfamily 1 group D member 2)
- COQ2 (coenzyme Q2, polyprenyltransferase)
- FJX1 (four-jointed box kinase 1)
- SNRPF (small nuclear ribonucleoprotein polypeptide F)
- TIMM9 (translocase of inner mitochondrial membrane 9)
- SGF29 (SAGA complex associated factor 29)
- SLC16A2 (solute carrier family 16 member 2)
- SPAG1 (sperm associated antigen 1)
- AP5S1 (adaptor related protein complex 5 subunit sigma 1)
- SPAG7 (sperm associated antigen 7)
- PHF11 (PHD finger protein 11)
- SLTM (SAFB like transcription modulator)
- SYTL2 (synaptotagmin like 2)
- ANAPC10 (anaphase promoting complex subunit 10)
- DDB1 (damage specific DNA binding protein 1)
- SMARCB1 (SWI/SNF related BAF chromatin remodeling complex subunit B1)
- DDRGK1 (DDRGK domain containing 1)
- TMEM39B (transmembrane protein 39B)
- FOXC1 (forkhead box C1)
- EFNA1 (ephrin A1)
- PPP2R1A (protein phosphatase 2 scaffold subunit Aalpha)
- SMYD5 (SMYD family member 5)
- PHLDA3 (pleckstrin homology like domain family A member 3)
- PLK2 (polo like kinase 2)
- GABPA (GA binding protein transcription factor subunit alpha)
- VRK2 (VRK serine/threonine kinase 2)
- RBM22 (RNA binding motif protein 22)
- NMU (neuromedin U)
- KEAP1 (kelch like ECH associated protein 1)
- MTHFS (methenyltetrahydrofolate synthetase)
- PUS7L (pseudouridine synthase 7 like)
- NUDT15 (nudix hydrolase 15)
- H2BC10 (H2B clustered histone 10)
- GPRC5C (G protein-coupled receptor class C group 5 member C)
- TSEN2 (tRNA splicing endonuclease subunit 2)
- SFMBT1 (Scm like with four mbt domains 1)
- TMED1 (transmembrane p24 trafficking protein 1)
- NR2C2 (nuclear receptor subfamily 2 group C member 2)
- AP4M1 (adaptor related protein complex 4 subunit mu 1)
- KMT5B (lysine methyltransferase 5B)
- TARBP2 (TARBP2 subunit of RISC loading complex)
- PSMD3 (proteasome 26S subunit, non-ATPase 3)
- SMG9 (SMG9 nonsense mediated mRNA decay factor)
- ESRP2 (epithelial splicing regulatory protein 2)
- NUBP1 (NUBP iron-sulfur cluster assembly factor 1, cytosolic)
- PISD (phosphatidylserine decarboxylase)
- TRMT11 (tRNA methyltransferase 11)
- PMF1 (polyamine modulated factor 1)
- SLC35H1 (solute carrier family 35 member H1)
- LIPT1 (lipoyltransferase 1)
- CEBPG (CCAAT enhancer binding protein gamma)
- RASGRP1 (RAS guanyl releasing protein 1)
- MSL2 (MSL complex subunit 2)
- LRIG2 (leucine rich repeats and immunoglobulin like domains 2)
- GABPB1 (GA binding protein transcription factor subunit beta 1)
- LRP3 (LDL receptor related protein 3)
- TTC17 (tetratricopeptide repeat domain 17)
- BOLA1 (bolA family member 1)
- TPTE (transmembrane phosphatase with tensin homology)
- SREK1 (splicing regulatory glutamic acid and lysine rich protein 1)
- TMEM223 (transmembrane protein 223)
- GLMN (glomulin)
- ZNF692 (zinc finger protein 692)
- TMEM185B (transmembrane protein 185B)
- GNA13 (G protein subunit alpha 13)
- SLC29A2 (solute carrier family 29 member 2)
- ASPSCR1 (ASPSCR1 tether for SLC2A4, UBX domain containing)
- MBTPS2 (membrane bound transcription factor peptidase, site 2)
- ZZZ3 (zinc finger ZZ-type containing 3)
- BANP (BTG3 associated nuclear protein)
- VPS37C (VPS37C subunit of ESCRT-I)
- SPIN1 (spindlin 1)
- PRMT1 (protein arginine methyltransferase 1)
- P2RX4 (purinergic receptor P2X 4)
- FANCL (FA complementation group L)
- UBXN8 (UBX domain protein 8)

Gene set: valproic acid-1047
